Organism: Homo sapiens
Source: Harmonizome dataset Tahoe Therapeutics Tahoe 100M Perturbation Atlas
Set type: drug perturbation
Association: gene-drug perturbation associations by differential expression of gene following drug perturbation
Measurement: gene expression by RNA-seq

Increased expression (100):
- AREG (amphiregulin)
- EEF2 (eukaryotic translation elongation factor 2)
- ERRFI1 (ERBB receptor feedback inhibitor 1)
- KIF5B (kinesin family member 5B)
- SLC2A3 (solute carrier family 2 member 3)
- RPL3 (ribosomal protein L3)
- TMEM41B (transmembrane protein 41B)
- ATP5F1B (ATP synthase F1 subunit beta)
- CLDND1 (claudin domain containing 1)
- NCAPD2 (non-SMC condensin I complex subunit D2)
- EIF4G1 (eukaryotic translation initiation factor 4 gamma 1)
- NCKAP1 (NCK associated protein 1)
- CXADR (CXADR cell adhesion molecule)
- PDK4 (pyruvate dehydrogenase kinase 4)
- CCNL1 (cyclin L1)
- RACK1 (receptor for activated C kinase 1)
- RPL4 (ribosomal protein L4)
- TOP2A (DNA topoisomerase II alpha)
- MKI67 (marker of proliferation Ki-67)
- XPO1 (exportin 1)
- NEK7 (NIMA related kinase 7)
- EGLN1 (egl-9 family hypoxia inducible factor 1)
- TPI1 (triosephosphate isomerase 1)
- DHFR (dihydrofolate reductase)
- SDHA (succinate dehydrogenase complex flavoprotein subunit A)
- MARCHF6 (membrane associated ring-CH-type finger 6)
- PPP2R2A (protein phosphatase 2 regulatory subunit Balpha)
- PRKCI (protein kinase C iota)
- H1-0 (H1.0 linker histone)
- GABARAPL1 (GABA type A receptor associated protein like 1)
- HNRNPR (heterogeneous nuclear ribonucleoprotein R)
- CRISPLD1 (cysteine rich secretory protein LCCL domain containing 1)
- CCT7 (chaperonin containing TCP1 subunit 7)
- SNCA (synuclein alpha)
- SRRM2 (serine/arginine repetitive matrix 2)
- HLA-A (major histocompatibility complex, class I, A)
- HNRNPA2B1 (heterogeneous nuclear ribonucleoprotein A2/B1)
- PNN (pinin, desmosome associated protein)
- SNRNP200 (small nuclear ribonucleoprotein U5 subunit 200)
- THOC1 (THO complex subunit 1)
- ARHGAP12 (Rho GTPase activating protein 12)
- HLTF (helicase like transcription factor)
- AXIN2 (axin 2)
- TCP1 (t-complex 1)
- SMG1 (SMG1 nonsense mediated mRNA decay associated PI3K related kinase)
- ETNK1 (ethanolamine kinase 1)
- ARRDC3 (arrestin domain containing 3)
- CEP192 (centrosomal protein 192)
- ECT2 (epithelial cell transforming 2)
- PDE4B (phosphodiesterase 4B)
- DKK1 (dickkopf Wnt signaling pathway inhibitor 1)
- STAT1 (signal transducer and activator of transcription 1)
- TNPO1 (transportin 1)
- CPOX (coproporphyrinogen oxidase)
- TRPM7 (transient receptor potential cation channel subfamily M member 7)
- TAF15 (TATA-box binding protein associated factor 15)
- FAR1 (fatty acyl-CoA reductase 1)
- PATL1 (PAT1 homolog 1, processing body mRNA decay factor)
- ADAM9 (ADAM metallopeptidase domain 9)
- PSMD2 (proteasome 26S subunit ubiquitin receptor, non-ATPase 2)
- FXR1 (FMR1 autosomal homolog 1)
- HMGA1 (high mobility group AT-hook 1)
- NR5A2 (nuclear receptor subfamily 5 group A member 2)
- GASK1B (golgi associated kinase 1B)
- HELB (DNA helicase B)
- DYNC1H1 (dynein cytoplasmic 1 heavy chain 1)
- AP2M1 (adaptor related protein complex 2 subunit mu 1)
- OXR1 (oxidation resistance 1)
- CCN2 (cellular communication network factor 2)
- CHD1 (chromodomain helicase DNA binding protein 1)
- TGIF1 (TGFB induced factor homeobox 1)
- NCEH1 (neutral cholesterol ester hydrolase 1)
- ADGRG6 (adhesion G protein-coupled receptor G6)
- ADAM17 (ADAM metallopeptidase domain 17)
- ILF3 (interleukin enhancer binding factor 3)
- SFTPA2 (surfactant protein A2)
- SRRM1 (serine and arginine repetitive matrix 1)
- XPC (XPC complex subunit, DNA damage recognition and repair factor)
- LOC112694756 (uncharaterized LOC112694756)
- ATP11A (ATPase phospholipid transporting 11A)
- PJA2 (praja ring finger ubiquitin ligase 2)
- KLC1 (kinesin light chain 1)
- CALM2 (calmodulin 2)
- CDYL (chromodomain Y like)
- LAPTM4A (lysosomal protein transmembrane 4 alpha)
- CPNE1 (copine 1)
- TM7SF3 (transmembrane 7 superfamily member 3)
- PLK2 (polo like kinase 2)
- EEF1A1 (eukaryotic translation elongation factor 1 alpha 1)
- HNRNPH1 (heterogeneous nuclear ribonucleoprotein H1)
- CLTC (clathrin heavy chain)
- USP9X (ubiquitin specific peptidase 9 X-linked)
- BSG (basigin (Ok blood group))
- DLGAP1 (DLG associated protein 1)
- PRKAR1A (protein kinase cAMP-dependent type I regulatory subunit alpha)
- SSRP1 (structure specific recognition protein 1)
- ARL5B (ARF like GTPase 5B)
- FLNA (filamin A)
- NFE2L1 (NFE2 like bZIP transcription factor 1)
- HSPD1 (heat shock protein family D (Hsp60) member 1)

Decreased expression (100):
- VIM (vimentin)
- SEMA3A (semaphorin 3A)
- NLGN1 (neuroligin 1)
- TMSB10 (thymosin beta 10)
- HMGA2 (high mobility group AT-hook 2)
- GAPDH (glyceraldehyde-3-phosphate dehydrogenase)
- PCDH7 (protocadherin 7)
- SEMA3C (semaphorin 3C)
- EHBP1 (EH domain binding protein 1)
- HSP90AA1 (heat shock protein 90 alpha family class A member 1)
- ANKRD12 (ankyrin repeat domain 12)
- RPS27A (ribosomal protein S27a)
- ACTG1 (actin gamma 1)
- ERC1 (ELKS/RAB6-interacting/CAST family member 1)
- ROBO2 (roundabout guidance receptor 2)
- IMMP2L (inner mitochondrial membrane peptidase subunit 2)
- RASAL2 (RAS protein activator like 2)
- RPS8 (ribosomal protein S8)
- PDE4D (phosphodiesterase 4D)
- SCD (stearoyl-CoA desaturase)
- YAP1 (Yes1 associated transcriptional regulator)
- HSP90B1 (heat shock protein 90 beta family member 1)
- TPT1 (tumor protein, translationally-controlled 1)
- NHSL1 (NHS like 1)
- RIMS2 (regulating synaptic membrane exocytosis 2)
- INTS6 (integrator complex subunit 6)
- NAP1L1 (nucleosome assembly protein 1 like 1)
- JMJD1C (jumonji domain containing 1C)
- ZNF804A (zinc finger protein 804A)
- EIF4G3 (eukaryotic translation initiation factor 4 gamma 3)
- ZFAND3 (zinc finger AN1-type containing 3)
- VTI1A (vesicle transport through interaction with t-SNAREs 1A)
- ASPH (aspartate beta-hydroxylase)
- RAB7A (RAB7A, member RAS oncogene family)
- DPYD (dihydropyrimidine dehydrogenase)
- CANX (calnexin)
- RPS6 (ribosomal protein S6)
- SMURF2 (SMAD specific E3 ubiquitin protein ligase 2)
- ADIPOR2 (adiponectin receptor 2)
- PITPNC1 (phosphatidylinositol transfer protein cytoplasmic 1)
- ZSWIM6 (zinc finger SWIM-type containing 6)
- RPL35A (ribosomal protein L35a)
- RPLP1 (ribosomal protein lateral stalk subunit P1)
- RPL37A (ribosomal protein L37a)
- RPLP2 (ribosomal protein lateral stalk subunit P2)
- RPS19 (ribosomal protein S19)
- RPL23 (ribosomal protein L23)
- SLC38A2 (solute carrier family 38 member 2)
- RPS12 (ribosomal protein S12)
- RPL34 (ribosomal protein L34)
- CTNNA1 (catenin alpha 1)
- PTMA (prothymosin alpha)
- RPL26 (ribosomal protein L26)
- TAS2R14 (taste 2 receptor member 14)
- GPHN (gephyrin)
- ANKRD17 (ankyrin repeat domain 17)
- MYL12B (myosin light chain 12B)
- MACF1 (microtubule actin crosslinking factor 1)
- L3MBTL4 (L3MBTL histone methyl-lysine binding protein 4)
- RPS29 (ribosomal protein S29)
- NABP1 (nucleic acid binding protein 1)
- RPL19 (ribosomal protein L19)
- IGF2BP2 (insulin like growth factor 2 mRNA binding protein 2)
- ENO1 (enolase 1)
- RPS3 (ribosomal protein S3)
- CUX1 (cut like homeobox 1)
- TBL1XR1 (TBL1X/Y related 1)
- UBE2E2 (ubiquitin conjugating enzyme E2 E2)
- SLC7A11 (solute carrier family 7 member 11)
- CARD16 (caspase recruitment domain family member 16)
- UAP1 (UDP-N-acetylglucosamine pyrophosphorylase 1)
- FNDC3B (fibronectin type III domain containing 3B)
- RPL9 (ribosomal protein L9)
- FTL (ferritin light chain)
- LRRC23 (leucine rich repeat containing 23)
- TRIO (trio Rho guanine nucleotide exchange factor)
- PARD3 (par-3 family cell polarity regulator)
- ARB2A (ARB2 cotranscriptional regulator A)
- EXOC4 (exocyst complex component 4)
- NF1 (neurofibromin 1)
- COMMD10 (COMM domain containing 10)
- SRGAP1 (SLIT-ROBO Rho GTPase activating protein 1)
- LPP (LIM domain containing preferred translocation partner in lipoma)
- ANKS1B (ankyrin repeat and sterile alpha motif domain containing 1B)
- GNAS (GNAS complex locus)
- DNAH14 (dynein axonemal heavy chain 14)
- RABGAP1L (RAB GTPase activating protein 1 like)
- ARIH1 (ariadne RBR E3 ubiquitin protein ligase 1)
- AGAP1 (ArfGAP with GTPase domain, ankyrin repeat and PH domain 1)
- UBC (ubiquitin C)
- ZNF638 (zinc finger protein 638)
- DLC1 (DLC1 Rho GTPase activating protein)
- R3HDM2 (R3H domain containing 2)
- CEP112 (centrosomal protein 112)
- ASXL1 (ASXL transcriptional regulator 1)
- HSPA5 (heat shock protein family A (Hsp70) member 5)
- RPL5 (ribosomal protein L5)
- RERE (arginine-glutamic acid dipeptide repeats)
- VMP1 (vacuole membrane protein 1)
- PMEPA1 (prostate transmembrane protein, androgen induced 1)

Gene set: Imiquimod (hydrochloride)_A-427
Imiquimod (hydrochloride) perturbation in A-427 cell line (Tahoe Therapeutics)
